# BRD-A10420615_-666_MCF7_6.0_h_10.0_um

Organism: Homo sapiens
Source: Harmonizome dataset LINCS L1000 CMAP Signatures of Differentially Expressed Genes for Small Molecules
Set type: small molecule perturbation
Association: gene-small molecule associations by differential expression of gene following small molecule perturbation
Measurement: gene expression by L1000 assay

Increased expression (102):
- 1060P11.3
- ADAMTS5 (ADAM metallopeptidase with thrombospondin type 1 motif 5)
- ARF4 (ARF GTPase 4)
- ARHGEF2 (Rho/Rac guanine nucleotide exchange factor 2)
- ARL1 (ARF like GTPase 1)
- ASNS (asparagine synthetase (glutamine-hydrolyzing))
- ASPH (aspartate beta-hydroxylase)
- ASS1 (argininosuccinate synthase 1)
- ATF4 (activating transcription factor 4)
- BET1 (Bet1 golgi vesicular membrane trafficking protein)
- BHLHE41 (basic helix-loop-helix family member e41)
- CALR (calreticulin)
- CALU (calumenin)
- CKAP4 (cytoskeleton associated protein 4)
- CLDND1 (claudin domain containing 1)
- COPG1 (coat protein complex I subunit gamma 1)
- CREB3L2 (cAMP responsive element binding protein 3 like 2)
- CRELD2 (CRELD disulfide isomerase 2)
- CTH (cystathionine gamma-lyase)
- CTSS (cathepsin S)
- DDIT4 (DNA damage inducible transcript 4)
- DNAJB9 (DnaJ heat shock protein family (Hsp40) member B9)
- DNAJC3 (DnaJ heat shock protein family (Hsp40) member C3)
- EDEM1 (ER degradation enhancing alpha-mannosidase like protein 1)
- EPRS1 (glutamyl-prolyl-tRNA synthetase 1)
- FICD (FIC domain protein adenylyltransferase)
- FKBP11 (FKBP prolyl isomerase 11)
- FKBP14 (FKBP prolyl isomerase 14)
- FNDC3B (fibronectin type III domain containing 3B)
- GARS1 (glycyl-tRNA synthetase 1)
- GFPT1 (glutamine--fructose-6-phosphate transaminase 1)
- GLRX (glutaredoxin)
- GORASP2 (golgi reassembly stacking protein 2)
- H1-0 (H1.0 linker histone)
- HDLBP (high density lipoprotein binding protein)
- HERPUD1 (homocysteine inducible ER protein with ubiquitin like domain 1)
- HMGCS1 (3-hydroxy-3-methylglutaryl-CoA synthase 1)
- HSP90B1 (heat shock protein 90 beta family member 1)
- HSPA13 (heat shock protein family A (Hsp70) member 13)
- HYOU1 (hypoxia up-regulated 1)
- IFNGR1 (interferon gamma receptor 1)
- KCTD5 (potassium channel tetramerization domain containing 5)
- KDELR2 (KDEL endoplasmic reticulum protein retention receptor 2)
- KDELR3 (KDEL endoplasmic reticulum protein retention receptor 3)
- LDLR (low density lipoprotein receptor)
- LPAR6 (lysophosphatidic acid receptor 6)
- MANF (mesencephalic astrocyte derived neurotrophic factor)
- MMP9 (matrix metallopeptidase 9)
- MYDGF (myeloid derived growth factor)
- NFIL3 (nuclear factor, interleukin 3 regulated)
- NT5E (5'-nucleotidase ecto)
- NTRK2 (neurotrophic receptor tyrosine kinase 2)
- NUCB2 (nucleobindin 2)
- NUPR1 (nuclear protein 1, transcriptional regulator)
- P4HB (prolyl 4-hydroxylase subunit beta)
- PCK1 (phosphoenolpyruvate carboxykinase 1)
- PDIA4 (protein disulfide isomerase family A member 4)
- PDZK1IP1 (PDZK1 interacting protein 1)
- PEG3 (paternally expressed 3)
- PGM3 (phosphoglucomutase 3)
- PHGDH (phosphoglycerate dehydrogenase)
- PLPP3 (phospholipid phosphatase 3)
- PPIB (peptidylprolyl isomerase B)
- PSAT1 (phosphoserine aminotransferase 1)
- RABAC1 (Rab acceptor 1)
- RAD9A (RAD9 checkpoint clamp component A)
- RCAN1 (regulator of calcineurin 1)
- S100A12 (S100 calcium binding protein A12)
- SCGB1D2 (secretoglobin family 1D member 2)
- SCGB2A1 (secretoglobin family 2A member 1)
- SDF2L1 (stromal cell derived factor 2 like 1)
- SEC23B (SEC23 homolog B, COPII component)
- SEC24D (SEC24 homolog D, COPII component)
- SEC63 (SEC63 protein translocation regulator)
- SEL1L (SEL1L adaptor subunit of SYVN1 ubiquitin ligase)
- SERP1 (stress associated endoplasmic reticulum protein 1)
- SERPINA1 (serpin family A member 1)
- SLC2A6 (solute carrier family 2 member 6)
- SLC33A1 (solute carrier family 33 member 1)
- SLC35B1 (solute carrier family 35 member B1)
- SLC39A14 (solute carrier family 39 member 14)
- SLC7A1 (solute carrier family 7 member 1)
- SLC7A11 (solute carrier family 7 member 11)
- SOD2 (superoxide dismutase 2)
- SSPN (sarcospan)
- SSR1 (signal sequence receptor subunit 1)
- SSR3 (signal sequence receptor subunit 3)
- SST (somatostatin)
- STT3A (STT3 oligosaccharyltransferase complex catalytic subunit A)
- TMED2 (transmembrane p24 trafficking protein 2)
- TMEM39A (transmembrane protein 39A)
- TNFAIP6 (TNF alpha induced protein 6)
- TNNT1 (troponin T1, slow skeletal type)
- TRIM2 (tripartite motif containing 2)
- TSC22D3 (TSC22 domain family member 3)
- TUFT1 (tuftelin 1)
- TXNDC15 (thioredoxin domain containing 15)
- TXNIP (thioredoxin interacting protein)
- UFM1 (ubiquitin fold modifier 1)
- VEGFA (vascular endothelial growth factor A)
- WARS1 (tryptophanyl-tRNA synthetase 1)
- WIPI1 (WD repeat domain, phosphoinositide interacting 1)

Decreased expression (27):
CDH11, WWP1, PDGFA, DNAJB1, CCND1, PRKAR2B, RPIA, AKR1C2, VAMP8, ALCAM, RBP1, TUBB2A, KRT19, HES1, DDB2, KIF14, FEZ1, HSPH1, TBC1D9B, PRKCD, LEPR, CALM1, HSPA8, SORD, LAPTM4B,
GOLGA8A, MTF2
